Organism: Homo sapiens
Source: Harmonizome dataset Tahoe Therapeutics Tahoe 100M Perturbation Atlas
Set type: drug perturbation
Association: gene-drug perturbation associations by differential expression of gene following drug perturbation
Measurement: gene expression by RNA-seq

Increased expression (100):
P4HB PKM FTH1 SLC2A1 SRRM2 CYP3A5 PADI1 SPTBN1 PDIA3 CCNL1 EGR1 TXNIP CD68 N4BP2L2 NDRG1 DSCAM SFTPA2 ARHGAP26 EEF1G LMO7 ARGLU1 DNAJC3 MUC13 NCOR2 EFNB2
FAT1 ANXA2 APLP2 EGLN3 NUFIP2 PGK1 FNDC3B KDM4C JUP DNAJC15 FOSL2 RNASEH2A SREBF2 PHLDA1 TSC22D1 MYH9 CDHR2 SH3PXD2A PABPC1 INTS6 RBCK1 SEC23B BCLAF1 LOC112694756 PDZD8
HELZ2 SCARB1 GAPDH AFF1 PHF3 LGALS3BP EIF3A ZSWIM6 BRD2 KIF16B MYO5B BICRAL LDHA CEMIP2 SMAD3 SHC1 PLXNB2 VEGFA USP8 LYSMD3 TMEM63A SLC16A3 SCFD1 PPP1R13L HLA-A
CLDN7 MCL1 NFAT5 CNOT3 SEC16A LENG8 TMED10 ECE1 SCNN1A TXNDC11 BHLHE40 STAT2 MXD1 IRF1 SREK1 DIAPH1 FOSB POU2F2 IRS2 CLDN4 MLPH ZNF652 WNK1 NUP58 DSCAML1

Decreased expression (100):
TPT1 HSPA5 PTMA LYZ PARP14 CANX HSP90B1 AHNAK FTL TMSB10 SPATA13 PERP RNF149 ARL6IP1 RPS24 KDM3A GOLGB1 XAF1 EPSTI1 NCOA7 ASPH ASH1L RRBP1 PAN3 SYNE2
GOLGA4 STAT1 ATP1B1 ABLIM1 H1-0 JMJD1C GCLC NPEPPS KPNB1 DLG1 TOP2A ARFGEF2 RPL7L1 HNRNPU VCL EPCAM PRELID2 NPM1 EPHB2 DIS3 RSRC2 CALM2 ZKSCAN1 SKP1 RBM39
ARHGEF38 KLF6 ERRFI1 AP3B1 HLA-B HNRNPA2B1 SEC31A RPL12 OGA RAD21 CHST11 SLC38A1 TPR PARP4 NAMPT TMEM87A SAMD12 MKI67 ACBD3 RPS8 MX2 PDE4D NIPBL SBF2 ENSA
PDIA4 PARD3 ITGA6 RIGI GCC2 MATR3 DSTN BPTF ARHGEF12 KLF5 HMGB1 H3-3B SP100 BRCA2 BTBD9 MXI1 RPL34 NF1 GMDS NAALADL2 CDC42BPA EZR PIBF1 HNRNPH1 ARHGAP5

Gene list: Glycyrrhizic acid_COLO 205
Glycyrrhizic acid perturbation in COLO 205 cell line (Tahoe Therapeutics)
